# BRD-K53281329_SYK-inhibitor_A375_24_h_3.33_um

Organism: Homo sapiens
Source: Harmonizome dataset LINCS L1000 CMAP Signatures of Differentially Expressed Genes for Small Molecules
Set type: small molecule perturbation
Association: gene-small molecule associations by differential expression of gene following small molecule perturbation
Measurement: gene expression by L1000 assay

Increased expression (34):
- ITM2A (integral membrane protein 2A)
- OPHN1 (oligophrenin 1)
- CDH1 (cadherin 1)
- AKR1C1 (aldo-keto reductase family 1 member C1)
- DDX17 (DEAD-box helicase 17)
- SHC1 (SHC adaptor protein 1)
- ZNF589 (zinc finger protein 589)
- PHGDH (phosphoglycerate dehydrogenase)
- SELL (selectin L)
- AKR1C3 (aldo-keto reductase family 1 member C3)
- ANXA4 (annexin A4)
- RNASET2 (ribonuclease T2)
- AKR1C2 (aldo-keto reductase family 1 member C2)
- XIST (X inactive specific transcript)
- MAPKAPK3 (MAPK activated protein kinase 3)
- ABLIM1 (actin binding LIM protein 1)
- TPP1 (tripeptidyl peptidase 1)
- OLFM1 (olfactomedin 1)
- PYCR1 (pyrroline-5-carboxylate reductase 1)
- PCYOX1L (prenylcysteine oxidase 1 like)
- SKIC8 (SKI8 subunit of superkiller complex)
- MSRB2 (methionine sulfoxide reductase B2)
- ZMAT3 (zinc finger matrin-type 3)
- PLEKHM1 (pleckstrin homology and RUN domain containing M1)
- SLC7A11 (solute carrier family 7 member 11)
- ZW10 (zw10 kinetochore protein)
- LYN (LYN proto-oncogene, Src family tyrosine kinase)
- NUPR1 (nuclear protein 1, transcriptional regulator)
- NGRN (neugrin, neurite outgrowth associated)
- KYNU (kynureninase)
- ACKR3 (atypical chemokine receptor 3)
- TSPAN7 (tetraspanin 7)
- SERTAD2 (SERTA domain containing 2)
- MXRA5 (matrix remodeling associated 5)

Decreased expression (45):
S100A7, FCGBP, PRDX1, LAMB1, 1060P11.3, PROM1, TFPI2, COL1A2, IFITM3, FKBP11, CYTIP, SPARC, DDX3Y, AMIGO2, ARG2, ADI1, PTGER3, CLPX, STMN1, SPINK1, CCL5, CAPZB, POLE2, TUBB2A, IL13RA2,
CHN2, BPHL, SFRP1, STK17A, IFI16, TOP2A, HSPA2, COL6A1, SLC5A3, COL6A2, LAPTM4B, TCN1, ENPP2, TYMS, ADAMTS1, WWTR1, S100A2, IGHM, LAMC1, FSTL1
